Experiment: SP3
Species: Homo sapiens
Database: ChEA3 benchmark signatures
Content: genes that change after knockdown of a transcription factor in a lymphoblastoid line

Genes (600):
AATF, ABHD14A, ABI3, ABTB1, ACOT4, ACSM3, ACY3, ACYP2, ADAM15, ADO, AGPAT2, AHCTF1, AHCYL1, AKAP5, AKIRIN2, ANGEL2, ANKRD10, ANKRD49, ANXA6, AOC1, AP3M2, APBA3, APH1B, APOBEC3H, ARID5B,
ARL2BP, ARL6IP5, ASB2, ASCC1, ASF1A, ATF6B, ATP2A2, ATP6V1D, ATP8B4, BAZ1A, BCKDK, BHLHE41, BRAT1, BRPF3, BTBD10, BTBD6, BZW2, C1orf52, C2orf15, C4orf33, C8orf76, C9orf40, CAAP1, CACNB3, CAPN12,
CASP3, CASP9, CAV1, CBLL1, CCDC102A, CCDC106, CCDC167, CCDC24, CCL22, CCL25, CCL5, CCND3, CD151, CD163L1, CD226, CD2AP, CDCP1, CEL, CENPI, CERCAM, CERS5, CFD, CHAMP1, CHCHD6, CHEK1,
CHMP1B, CLDN12, CLIC6, CLN6, CMBL, CMTM3, CNOT11, CNOT6L, CNPY4, COL5A1, COLGALT1, COQ3, CORO1A, CPNE5, CPSF4, CRK, CRTAP, CSRNP1, CTSA, CTSS, CTTN, CXCR4, CYFIP1, CYP20A1, CYP2J2,
CYTH2, CYTIP, D2HGDH, DACT1, DBN1, DCLRE1A, DCTN2, DCXR, DDIT4L, DDX18, DDX5, DECR2, DENND2D, DENND5A, DERL1, DHX32, DMKN, DNAJB6, DOCK6, DPAGT1, DPH2, DPYS, DRC4, DUSP13B, DUSP22,
DUSP5, DUSP6, DYNC1I2, EDF1, EEF1A2, EEF1AKMT3, EEF2KMT, EFL1, EGLN3, EI24, EIF4EBP1, EMP3, ENPP4, ENTHD1, ENTPD1, EPDR1, ERICH3, ERMP1, ETV5, EVA1B, FAF1, FAM120C, FAM133B, FAM161A, FAM174B,
FAM3A, FAM43A, FAM50A, FAM50B, FAM76B, FAM81A, FAR2, FASTKD2, FAT1, FBXL20, FCGRT, FCRL2, FCSK, FDPS, FGFR4, FGFRL1, FOXA3, FOXO4, FTL, GAL3ST4, GALC, GAMT, GAPT, GART, GDF15,
GLIPR2, GNA15, GNG11, GNG2, GNGT2, GPANK1, GPNMB, GPR146, GPR15LG, GPX7, GRHPR, GRM8, GSDMB, GSE1, GUSB, H1-2, H2AC20, H2BC21, H2BC8, HAGH, HBEGF, HCK, HDAC1, HDDC2, HERPUD1,
HES5, HIC1, HK2, HMHB1, HNF4G, HOXB2, HSD17B7P2, HSH2D, HSPA1A, HTR1E, HYAL2, HYAL3, ICA1, IFFO1, IFI27L1, IFI35, IFNGR2, IFRD1, IFT38, IL10, IL32, IL4R, IMP3, IMPA2, INKA2,
INO80D, INPP5A, IQCK, IRX6, ISYNA1, ITCH, ITGA1, ITGA9, ITGAM, ITIH5, ITPR3, ITPRIP, IVNS1ABP, JAZF1, JMJD1C, JOSD2, KCNH6, KCNK1, KHNYN, KIAA1671, KLF9, KLHL13, KLHL5, KLK1, KYNU,
LANCL2, LARS1, LAS1L, LAT2, LCMT1, LGALS9, LINC00957, LINC03040, LIPH, LIPT1, LITATS1, LMNB2, LPAR5, LRG1, LRRC26, LTA, LTBP3, LTBR, LTV1, LY6E, LY96, LYAR, LYLDT1, LYSMD1, LYSMD2,
LYSMD4, LZIC, MAGED1, MAN1A1, MAP1LC3A, MAP3K1, MAPK11, MARCHF7, MARF1, MAT2A, ME3, MERTK, MESP1, METTL23, METTL9, MFSD6, MIB2, MIR155HG, MKNK2, MLYCD, MMD, MMP23B, MOB3A, MORC2, MORC3,
MPZL2, MRE11, MTBP, MTRFR, MVB12A, MYBPC2, MYD88, MYRF, N4BP2, N4BP2L1, NAAA, NAPRT, NAPSB, NASP, NAXE, NCALD, NCAPD3, NCDN, NCEH1, NDST1, NEDD1, NETO2, NEURL2, NEUROG2, NHLRC2,
NIFK, NINJ2, NKG7, NME4, NOL6, NOP2, NOTCH1, NPHP3, NPL, NQO1, NR3C1, NR4A2, NSFL1C, NSMF, NSUN2, NT5DC3, NUB1, NUDT14, OCEL1, ODC1, OSCP1, OXR1, P2RY10, PACS1, PAICS,
PALB2, PAPSS2, PARP3, PBX3, PBX4, PCED1B, PCF11, PCNX4, PDCD7, PDCL, PDE4B, PDE4D, PDGFD, PDGFRB, PDSS1, PEX11A, PHLDA3, PIEZO1, PIK3CA, PIK3IP1, PILRA, PIM2, PINK1, PIP4K2B, PKD2,
PLA1A, PLA2G4C, PLCL1, PLEKHA1, PLP2, PLPP3, PMAIP1, PNO1, PNPLA8, POC5, POFUT4, POGLUT1, POGLUT3, POLR1E, POLR3G, POLR3GL, POLR3H, POMGNT1, PPFIA1, PPM1F, PPOX, PPP1CA, PPP2R3C, PPP2R5B, PPP3CB,
PPRC1, PRKX, PSTPIP1, PTGR1, PTTG3P, PUS7, PYCARD, QPRT, RAB23, RAB30, RAB33A, RAB3C, RABEPK, RAP2C, RASGRP1, RASSF7, RBM33, RBP1, RCBTB1, RELCH, RFNG, RFTN1, RGS2, RHBDD1, RHPN2,
RIGI, RIPK1, RIPOR1, RMI2, RNF10, RNF113A, RNF122, RNF123, RNF135, RNF145, RNF187, RNPS1, RPAP2, RPP25L, RPP40, RPS6KA4, RPUSD4, RRAGD, S100A10, S100A11, SBNO1, SCNN1D, SCO1, SEC63, SELENOI,
SEM1, SEPTIN8, SERPINA1, SETD1A, SETD2, SGSH, SGSM2, SHC1, SIRT4, SLC16A9, SLC18B1, SLC1A4, SLC27A3, SLC2A14, SLC39A10, SLC41A3, SLC61A1, SLC66A3, SLC75A1, SLC8A3, SLFN12, SMAP2, SMARCA2, SMG1, SMG6,
SMIM1, SMIM14, SMIM19, SNCA, SNHG1, SNORA14B, SNORD100, SNORD84, SORL1, SP3, SPA17, SPACA9, SPAG5, SPATA20, SPATA7, SPDYE7P, SPOCK2, SPR, SPRYD3, SPSB2, SPTSSB, SRM, SRSF4, SS18L1, ST6GALNAC5,
STEAP3, STING1, STK11, STK33, STX5, STX6, SUPT4H1, SURF2, TAFA4, TBC1D10C, TCEAL3, TGFBI, THOC6, TIGAR, TIPE3, TLCD5, TLE6, TLR4, TMEM117, TMEM140, TMEM167A, TMEM167B, TMEM177, TMEM205, TMEM39A,
TMOD1, TNFRSF11B, TNFSF14, TNIP1, TOP2B, TOP3A, TOR1B, TP63, TPD52L1, TPRN, TRABD2A, TRIM69, TRIQK, TRMT1L, TRO, TSGA10, TSPAN17, TSPAN33, TSPO, TUBG1, TYROBP, UBE2E2, UBE3A, UBR4, UBTD1,
UBXN1, UNC13D, UNQ6494, UPF3B, USF2, USP1, USP16, USP30, USP47, USPL1, UVRAG, VGLL4, VTRNA2-1, VWCE, WDR75, WDR83, YARS1, YPEL3, YRDC, YTHDC2, ZBTB32, ZBTB42, ZFPL1, ZMAT2, ZMAT5,
ZMYM5, ZNF101, ZNF138, ZNF143, ZNF16, ZNF189, ZNF212, ZNF25, ZNF260, ZNF275, ZNF296, ZNF319, ZNF337, ZNF350, ZNF385A, ZNF414, ZNF484, ZNF524, ZNF594, ZNF611, ZNF671, ZNF691, ZNF701, ZNF800, ZSWIM4
